Organism: Homo sapiens
Source: Enrichr library L1000 Kinase and GPCR Perturbations
Set type: genes differentially expressed after knockdown, knockout, mutation or overexpression of the named gene
Resource: https://clue.io/

Up-regulated or higher (300):
AAMP ACKR4 ACTL8 ACTMAP ACTR6 ACVR1B ACVRL1 ADRA2B AGBL3 AIPL1 ANGPT2 ANKRD53 APOBR APOL5 ARF1 ARHGEF4 ASCL3 ATAD2 ATP12A ATP2B2 ATP2C1 ATRNL1 AVPR1A AVPR2 BABAM1
BCL2L11 BICDL1 BLTP1 BMP3 BPESC1 BTBD8 C11orf58 C17orf75 CADM3 CAMK2A CBLC CD93 CDC73 CFAP46 CFAP68 CHD2 CILK1 CITED1 CLCN2 CMKLR1 CNGB1 CNIH3 COBL COL8A1 CREB3L2
CSH2 CSHL1 CSN3 CUL3 CXXC1 CYP11B1 CYSLTR1 DCTN1 DENND2D DGKQ DLGAP2 DNAH3 DNAJC28 DNAJC4 DOK3 DOLPP1 DPP6 DSCR4 DYSF E2F2 E2F8 EAPP EDC4 EML2 ENTPD3
EPB41L4A EPB41L4A-DT EPHA1 ERC1 ESM1 ETV3 EXOSC5 EYA3 FCGR2B FETUB FHL5 FLJ11292 FMNL1 FN3K FNDC11 FOXH1 GABRA4 GABRB1 GABRG3 GARNL3 GHRHR GLE1 GLYR1 GNA14 GNAL
GNAT2 GNB3 GOLGA8G GPC1 GPR3 GRHL2 GRID2 GRIP1 GRM3 GUCA2B H2BC21 H3C1 H3C12 HECW1 HIF1A HMHB1 HNRNPA3P1 HOXA4 HRH4 HS6ST1 HTR4 HTR7 ICOSLG IFNA1 IFNA8
IFT22 IGF2-AS IGFBP5 IGHG1 IGLV6-57 IL17RA IL36R IL4R ILRUN INE1 IQCH IRX4 ITGAE KCNA1 KCNB1 KCNB2 KCNC1 KCNQ2 KCTD15 KCTD17 KIAA1661 LDLRAD4 LILRB5 LINC00588 LINC01558
LMAN2 LOC100127886 LOC100130354 LOC100505960 LOC220077 LOC257152 LOC729164 LRRC40 LYRM9 MAGOH2P MAML3 MAP3K20 MATR3 MBD1 MC4R MCF2 MED20 MEF2A METTL2B MGC13053 MICOS10P1 MID2 MINDY2 MIP MIR600HG
MLNR MOGS MS4A5 MTCL2 MYO3A NAG18 NCR2 NEUROG3 NME6 NOVA2 NPHP1 NR5A1 NR5A2 NR6A1 NSUN7 OLIG2 OR2H1 OR2H2 OR2W1 OR6A2 OR7A10 OS9 PACS1 PADI4 PAK4
PAPPA2 PARVA PCDH11X PCDHB8 PDE12 PDE5A PHIP PHKB PHLDB1 PITPNM3 PLA2R1 PLVAP PPBPP2 PPP1R37 PPP2R3B PRDM5 PRKG2 PRO2964 PRODH PROS1 PRRG3 PSG11 PTGDR2 PTH PTPRB
PTTG2 PUS1 R3HDM4 RAB40A RAB6B RAD23A RAD50 RGR RHO RIDA RING1 RNF126 ROPN1B RPL7 RPS28 RPS6 SARDH SCFD1 SCN3B SCNN1D SEMA3D SEMA5A SHARPIN SIPA1L1 SIRPA
SLC14A2 SLC22A2 SLC25A22 SLC27A6 SLC35A5 SLC4A3 SMAD5-AS1 SRPK3 ST8SIA3 STXBP5L SYN3 SYT2 TAF13 TANK TAS2R14 TAS2R8 TBX1 TBX5 TCP10L TDRD1 TEX12 TEX13B TEX41 TFDP3 THAP9
TMEM186 TMEM8B TRPC2 TRPC3 TRPM6 TSHZ2 UEVLD USP53 VAV2 VENTX VENTXP1 VGLL3 VPS45 VPS54 ZNF221 ZNF391 ZNF407 ZNF43 ZNF549 ZNF614 ZNF674 ZNF682 ZNF701 ZNF81 ZSCAN9

Down-regulated or lower (300):
GCKR BIRC5 COPB2 TBC1D10B ZNF451 PGAP6 RMND5B SEMA6A PTPRS CALU TCF25 TFF2 PDPR CLASP2 GPBP1L1 AFF2 MIF PRKACG MRPL39 DBH CYB5B RAB3A SPATA31C2 SGCE RHBDD3
SCT SEC61A1 NRF1 DIAPH3 SMG5 KLRD1 HGC6.3 SLC25A16 BMS1 RPN1 CHEK2 IKZF4 ARIH2 ATF7IP PQBP1 MAN2A2 VCPKMT RTN2 CYB561D2 ANKRD2 DTX2 FKRP MBNL1 HBS1L PLA2G4C
MIA2 ARL14 NRDE2 TUBB TMEM87A RPP38 ITGA10 TAGLN2 ZNF512B ERCC6L CTF1 UTP18 CORO7 TM6SF1 TUFM C1D YBX3 HRC FBXO40 LCOR SMAGP TRAF2 KPNA3 HAUS4 HTR1D
PSMD9 CCDC81 USP32 EXOSC7 RMND5A ZSCAN5A DAPK3 SPTAN1 SLC2A6 MAP3K14 CCDC57 DNM1 EGLN1 TMEM144 CDKN1C ZC3HAV1 S100PBP STAU1 MSL3 PRCP HSPBAP1 INTS5 CHAD PARP16 PAXIP1
NME1 ZDHHC24 EXOG SSNA1 RFX7 PLEKHM1 NIN IDH3G TRBC2 REST EEF1E1 LRRC41 AMBRA1 NUP98 MYOG DDB1 EMD TMEM161A PURA QDPR NGRN TWF2 LAX1 PPP2R5A KCNC2
TCERG1 SPEF1 ADH6 RPL23 DPAGT1 TTC27 P3H3 TMF1 SLCO1B3 MC3R GRAP2 DAG1 NDUFAF1 ZEB1 PGK2 ELOA LMO7 EDDM3A TARBP1 ZMYM5 MKNK1 ERG28 RRH FUT4 IFT122
MKRN3 AFF1 APOL2 MOCS2 NDUFS1 SNIP1 SNX6 TYW1 FKBP4 NUDT7 MCM7 CNOT1 PSMD7 NMRK2 LRP10 MED8 TIMM17A CEBPZ ZPBP C14orf93 JMJD6 CLTA EFNA2 RRP8 SNAPC5
MRPL44 OAZ1 CENPN POU3F4 ABCB9 TRMT5 SQSTM1 BRMS1 ANP32A-IT1 UNC5C PRPSAP1 EEF1A1 RPRD2 SPTBN2 CEP85 MRPS33 SBNO1 POLR2J4 B4GALT6 ABCB8 RAE1 YEATS2 SPRY1 GIT1 CCNJ
OLFML3 COA4 RBM4 MTNR1B LRP5L TMEM134 CALML4 MED6 ARFGAP2 JAKMIP2 KHDRBS1 GPR173 ARCN1 TBL1X EXT2 DFFA RNPEPL1 CRYGC ARHGAP17 FABP2 AP1G2 RNPS1 PSMB8 ZNF41 PF4V1
SLC28A2 TUBA1C C10orf88 CST5 CRYGD SIRAL2 PLD1 ATP8B3 CIAO3 XIST TARBP2 PLA2G4A PANK4 UPK3B ATG2B PIK3R4 MAGT1 ALKBH4 SDHAF1 DGUOK TUBA1B AURKB ENTPD2 SFT2D2 CCNF
RHEB TMEM156 FUT7 XCR1 ATF4 MGST2 PGGT1B NDUFAF3 MFN1 TSKS FZR1 CYP2B7P COQ8A POLG2 ELOVL1 PSMB10 CENPS SPHK2 EFHD2 RBM6 CLSTN1 AMDHD2 ZNF280A BFSP1 SRSF4
CAB39 BORCS6 SKIC2 SF3B3 PSMF1 ARPC1B SUCLG1 TXN2 ZNF212 F10 PDE4A PMM2 NOSIP INTS13 RBKS ZNF263 PSRC1 PSMB5 CDC25B SAP30 ANKRD1 DGKG SUZ12 THADA GZMM

Set: EPHA3 knockdown 96h A375
